Set: Rucaparib (phosphate)_HEC-1-A
Species: Homo sapiens
Database: Harmonizome dataset Tahoe Therapeutics Tahoe 100M Perturbation Atlas
Description: Rucaparib (phosphate) perturbation in HEC-1-A cell line (Tahoe Therapeutics)
Set type: drug perturbation
Association: gene-drug perturbation associations by differential expression of gene following drug perturbation
Measurement: gene expression by RNA-seq

Increased expression (100):
- AHNAK (AHNAK nucleoprotein)
- MYH9 (myosin heavy chain 9)
- APP (amyloid beta precursor protein)
- DCBLD2 (discoidin, CUB and LCCL domain containing 2)
- SMAD3 (SMAD family member 3)
- ITGB8 (integrin subunit beta 8)
- EEF1A1 (eukaryotic translation elongation factor 1 alpha 1)
- EEF2 (eukaryotic translation elongation factor 2)
- FLNA (filamin A)
- PLEC (plectin)
- SNX9 (sorting nexin 9)
- TNFRSF10B (TNF receptor superfamily member 10b)
- PATJ (PATJ crumbs cell polarity complex component)
- EIF4G2 (eukaryotic translation initiation factor 4 gamma 2)
- ANXA2 (annexin A2)
- TMSB4X (thymosin beta 4 X-linked)
- MACF1 (microtubule actin crosslinking factor 1)
- HNRNPA2B1 (heterogeneous nuclear ribonucleoprotein A2/B1)
- TXNRD1 (thioredoxin reductase 1)
- EIF4A2 (eukaryotic translation initiation factor 4A2)
- TRIO (trio Rho guanine nucleotide exchange factor)
- H1-0 (H1.0 linker histone)
- ITGB1 (integrin subunit beta 1)
- TJP1 (tight junction protein 1)
- SPTAN1 (spectrin alpha, non-erythrocytic 1)
- ANKRD36 (ankyrin repeat domain 36)
- ITPR3 (inositol 1,4,5-trisphosphate receptor type 3)
- TBL1XR1 (TBL1X/Y related 1)
- EPB41L2 (erythrocyte membrane protein band 4.1 like 2)
- VCL (vinculin)
- PLEKHB2 (pleckstrin homology domain containing B2)
- EZR (ezrin)
- WWC1 (WW and C2 domain containing 1)
- AFDN (afadin, adherens junction formation factor)
- MYO1D (myosin ID)
- POLR2A (RNA polymerase II subunit A)
- NCKAP1 (NCK associated protein 1)
- NRIP1 (nuclear receptor interacting protein 1)
- LOC112694756 (uncharaterized LOC112694756)
- ACTR3 (actin related protein 3)
- FAT1 (FAT atypical cadherin 1)
- KPNA4 (karyopherin subunit alpha 4)
- SPTBN1 (spectrin beta, non-erythrocytic 1)
- NF1 (neurofibromin 1)
- CCNL1 (cyclin L1)
- MAP2K1 (mitogen-activated protein kinase kinase 1)
- PAX8 (paired box 8)
- OGT (O-linked N-acetylglucosamine (GlcNAc) transferase)
- RNF213 (ring finger protein 213)
- TNFRSF10D (TNF receptor superfamily member 10d)
- MYO6 (myosin VI)
- SLTM (SAFB like transcription modulator)
- AP3S1 (adaptor related protein complex 3 subunit sigma 1)
- GSK3B (glycogen synthase kinase 3 beta)
- PSD3 (pleckstrin and Sec7 domain containing 3)
- SPAG9 (sperm associated antigen 9)
- EIF4H (eukaryotic translation initiation factor 4H)
- TEX10 (testis expressed 10)
- USP9X (ubiquitin specific peptidase 9 X-linked)
- ANKRD10 (ankyrin repeat domain 10)
- ATP13A3 (ATPase 13A3)
- RANBP2 (RAN binding protein 2)
- KDM3A (lysine demethylase 3A)
- ITGA2 (integrin subunit alpha 2)
- OSBPL8 (oxysterol binding protein like 8)
- DYRK1A (dual specificity tyrosine phosphorylation regulated kinase 1A)
- PTPN11 (protein tyrosine phosphatase non-receptor type 11)
- BCAR3 (BCAR3 adaptor protein, NSP family member)
- ANLN (anillin, actin binding protein)
- PRELID2 (PRELI domain containing 2)
- ABTB2 (ankyrin repeat and BTB domain containing 2)
- NFKB1 (nuclear factor kappa B subunit 1)
- ZBTB20 (zinc finger and BTB domain containing 20)
- ANXA11 (annexin A11)
- PTTG1IP (PTTG1 interacting protein)
- SKP1 (S-phase kinase associated protein 1)
- SMURF2 (SMAD specific E3 ubiquitin protein ligase 2)
- ADAM9 (ADAM metallopeptidase domain 9)
- ANO6 (anoctamin 6)
- KLC1 (kinesin light chain 1)
- ENO1 (enolase 1)
- DDX5 (DEAD-box helicase 5)
- ATP11B (ATPase phospholipid transporting 11B (putative))
- DDX3X (DEAD-box helicase 3 X-linked)
- RALGAPA2 (Ral GTPase activating protein catalytic subunit alpha 2)
- SBF2 (SET binding factor 2)
- TFRC (transferrin receptor)
- PUM1 (pumilio RNA binding family member 1)
- EGR1 (early growth response 1)
- LAMC2 (laminin subunit gamma 2)
- HSPA8 (heat shock protein family A (Hsp70) member 8)
- APLP2 (amyloid beta precursor like protein 2)
- DHX9 (DExH-box helicase 9)
- SINHCAF (SIN3-HDAC complex associated factor)
- RPL4 (ribosomal protein L4)
- PPP1R15A (protein phosphatase 1 regulatory subunit 15A)
- IPO7 (importin 7)
- SEPTIN9 (septin 9)
- MARCHF7 (membrane associated ring-CH-type finger 7)
- TOP2B (DNA topoisomerase II beta)

Decreased expression (100):
HSP90B1, MT2A, HSP90AA1, PTMA, HSPA5, RPL35A, RPS6, ACTG1, HMGA1, RPS8, RPL12, RPL23, FTL, IGFBP3, PDIA3, S100A9, GBE1, TMSB10, RPS12, RPS19, TPM4, GOLGA4, RPS29, RPL26, VCAN,
RPL8, TTC3, RPS14, KRT7, RPL7A, RAD51B, S100A6, UACA, RPS23, LDHA, WWOX, PFN1, ZFP36L1, S100A10, RPL37A, P4HA1, UPP1, NUCKS1, FHIT, ASPH, LIMCH1, RPL32, HSP90AB1, RPS25, RPL9,
RPS13, RPL34, CALR, RPS27, HDGF, GARS1, RPLP2, RPL37, RPL35, POTEF, PERP, INTS6, GFPT1, CHCHD2, SRSF11, KTN1, RRBP1, RPS3, RPL18, MAML2, RPS15, RPS17, AGAP1, RPL15, RPS10,
SMARCC1, IARS1, EIF1, PDIA6, TPT1, KRT19, IGF2BP3, RPL36, BPTF, UQCRB, SPDYA, TUBA1B, PABPN1, INSIG2, HSPD1, MBNL2, S100A14, BICD1, PSMA7, LMAN1, MTDH, RBMS3, HSPG2, ZCCHC7, ZNF395
